Organism: Mus musculus
Source: Enrichr library Gene Perturbations from GEO
Set type: genes differentially expressed after knockdown, knockout, mutation or overexpression of the named gene
Resource: http://www.ncbi.nlm.nih.gov/geo/

Up-regulated or higher (301):
Itih4, Serpinb3a, Phldb2, Serpina3m, Kcnk12, Fbp1, Rasgrp2, 2900041M22Rik, Spa17, Rasl10a, Plaur, Aspg, Camk2a, Cdc42ep4, Kcnj12, H3c14, Cox7a1, D6Ertd160e, Ly6d, AU018740, Gstm6, Dap, Defb1, Gsta2, Gpr20,
C130073F10Rik, Dagla, Itga8, Magea9, H19, Ppl, Sned1, Kcnk6, Enkur, Nrbp2, Col4a5, 3930401B19Rik, Cxcl11, Ccdc80, Snx16, Sec14l1, Hspa1a, Dmkn, Chst5, Elmo3, Zfp458, Eps8l2, Gstk1, Armc2, C3,
Lonrf1, Penk, Pcp4l1, H2bc13, 3110070M22Rik, Gbp2b, C78878, BC064078, Epcam, Id3, Snhg11, C1ra, Gca, Upk1b, Cldn3, Ube2u, Tlr2, Klk1b5, Isyna1, Nrk, Ptgs2, Dysf, Zfp979, Slc22a4, Mall,
Gsta1, Msln, Parp10, Lgals9, Irgm2, Sncg, Gpa33, Plvap, Mmp12, Hey1, Cerk, Cdh1, Parva, C1qtnf1, Olig3, Mn1, Serpinb9, AIM1, Inpp1, Tmem37, Vnn1, Eif1ad6, Zfand4, Ntf5, Cd74,
Pdgfd, H2bc27, 9030601B04Rik, Serpinb6b, Evpl, Gramd1c, Tnfrsf25, Lad1, Morc4, Sgms2, Popdc3, Lxn, Gjb3, Zfp600, Sox18, Cd38, Lhx2, Cyp2d12, Dlx2, Trim24, C030013E06Rik, AI845619, Oplah, Hspa1b, Irf6,
B230354O11Rik, 4930503E14Rik, Chst1, Ccdc68, Gng13, Ptpn3, Proca1, Il2rg, Pik3r3, Serpinb9b, Hs6st1, Vmn2r129, Tgfbi, Sema3g, Rell1, Rab32, Plod2, Tspan8, C1s1, Alox15, Rab15, Cbln3, Ptgds, Mt1, Prkch,
Styxl2, Mapkbp1, H2-T23, Vstm5, Dmrta2, Ccl2, Arg1, Wfdc2, Capsl, Colec12, Apol7a, Col18a1, Klk1b24, Cnmd, Dync1i1, Btg2, Ttc39a, Gpx8, Rhox6, Pgbd5, Krt8, Zfp775, Scgb3a1, Esrp1, Asprv1,
Elfn1, Gsn, Lgals3bp, Dleu2, Tmem267, Ptpn13, H3c15, AU044157, C1rb, Fam241b, Mir22hg, Plekhg5, Fam117a, Ly6f, Cthrc1, Gm13238, Pea15a, D7Ertd143e, Ecm1, Aass, 5830469G19Rik, Plekha6, Cnksr1, Echdc2, Ptpn6,
Apobr, 6720475J19Rik, Pof1b, Bbx, Klk1b16, Saa3, Myzap, Zfp982, H2-T13, Ifitm6, Tspan17, Saa1, Stard10, Unc5b, Rhov, Optn, Dmrt1, Kdf1, 5730507C01Rik, Clu, Dram1, Palmd, Cfap126, Gjb5, Atp1a2,
Spint1, Cavin2, Scamp1, Prss8, Cav1, Gata2, Slc30a2, Med13l, Ctdspl, H2ac18, Tnnt3, Gchfr, Ccdc85a, Gpx2, Cmklr2, Sgk1, Hck, Cmbl, 6030426L16Rik, Cldn4, Grhl1, Mlf1, St3gal5, Ca2, H2-T11-ps,
Serpine1, Notum, Nanog, 2810408B13Rik, Fbp2, Tmem163, Tmem139, Igf2, Grhl3, Rbm47, Cers4, Asb4, Clic3, Peg10, Tspan1, Ackr5, Riiad1, Ehhadh, Clec4a3, Bambi, Zfp469, Tmem45b, Isg20, Wif1, Lama5,
AW046457, Procr, Slc43a3, Aard, Crct1, Myl1, Plk3, Rhox9, Chi3l1, Tpd52l1, AU016916, Cited1, Avil, Ceacam10, Rps6ka1, Tfap2c, Crispld2, Sult1c1, Bcl2l11, Slc26a2, Esam, Nme5, Adora1, Lrp11, Sh3bp5,
Cp

Down-regulated or lower (299):
Cfh, Fxyd6, Lifr, Mzb1, Man2a1, Tspan12, Sema4a, Atp2a3, Glipr2, Mctp2, Rfx7, Slco5a1, Pnma2, Prickle2, Irs1, Iqschfp, 4930429B21Rik, Bdnf, Tubb2b, Tmem229b, Fgd5, Lrrc34, Tstd3, Gm11627, Ly6g6d,
Pcsk1n, 1700042O10Rik, C1ql3, Akr1b1, Pxdn, Tbx18, Calcb, LOC100504837, Rnd3, Ctnnd2, Idh1, Dppa2, Gdnf, Ppfibp2, Sertm1, Crabp1, Bhlhb9, Fut9, Opcml, Anxa8, BC038331, Rfx4, C77370, Nln, Uchl1,
Trh, Gas2, Nxpe4, Gm10336, Erlin2, Atp12a, Marcks, Nmnat2, Tsc22d3, Nrep, Slc7a11, Cyp2j9, Fez1, Foxd1, Tph1, Mthfd2l, Mtus1, Srp54b, Dcbld1, Zfp867, Lratd1, Pde8b, Neurod1, Gpm6b, Heph,
Frmd4a, Syt9, Rps6ka6, Sh3gl3, Zic1, Magec2, Mir100hg, L3hypdh, Hal, Coch, Shisa2, Svip, Olfml1, Tac2, Gm11346, Inpp5d, Gm8096, Ap1s2, Morc1, Areg, Pycr1, Glb1l2, Hbb-y, 2210409E12Rik, Fam3d,
Ereg, Tcerg1l, Mcam, Ndrg2, Epha6, Irag2, 2310043M15Rik, Tubb2a-ps2, Sumf1, Rnase4, Cyria, 2610300M13Rik, Arhgap20, Igfbp3, Reep1, Dpysl3, Psat1, Txndc16, C330006P03Rik, Crmp1, Vat1l, Acsbg1, Tgfb2, 4930519F16Rik, Fgl2,
Gypc, Dcaf12l1, Gng11, Agtr2, Kpna7, Serpinb8, Apcdd1, Spta1, Slc12a2, Pcdhb19, Foxg1, Piga, Esr1, Pura, Pax7, Clec2g, 2310076G05Rik, Armcx1, Elmod1, Adamtsl1, Neil3, Adrb2, Gpc4, Glod5, Vegfc,
1700063H04Rik, Flrt2, Jam2, Cbx3, Fam81a, Krt13, Slco4a1, P2rx7, Dmd, Bbs12, Armh4, Asns, Actn2, Pros1, Ptprv, Etfbkmt, Prrg4, Crisp1, Epha7, Ptprz1, Eppk1, Elavl2, Aldh3a1, Tox3, Actr3b,
Mab21l3, Zmat4, Lypd5, St6gal2, Rpp25, Adgrb3, Prss35, Lockd, Zfp184, Nodal, Itm2a, Sptssb, Zfp146, Nefl, Zfp760, Bex2, Wdr25, Nrn1, Efhd1, Akr1c14, Eras, Nat8f2, Frmd3, Ndrg4, Stmn2,
E230008J23Rik, Tesc, Tceanc, Rasgef1a, Sptbn4, Fblim1, Tmprss5, S100a16, Calcr, Ndnf, Serpine2, Gpc6, Peli2, Zkscan4, Nr5a2, Phc1, Gbe1, Otc, Arxes2, Cadm1, Prx, Lrp4, A630072M18Rik, Map1b, Rps4l,
Fam185a, 2810002D19Rik, Irak3, 2610008E11Rik, Crabp2, Krtdap, B230337E12Rik, Cdh2, Lrrc31, Pir, Tspan7, Pcdhb17, Manba, Hs3st3a1, Egfl6, Nr0b1, Otop1, Epdr1, Zfp874b, Dner, B3galnt1, Zfp58, Myb, Pimreg, Gm5089,
Nid1, Trim2, Necab1, Tmem47, Tek, Mansc1, Cyp2j6, Ccn2, Clec2d, Ddit4l, Kctd12b, Cth, Lama4, Igfbp2, Il15, A930035D04Rik, Zfp536, Zfp711, Tsc22d1, Pld6, Stambpl1, Sord, Pak3, 2810019C22Rik, Polr3g,
Slc7a3, Septin6, Pde3b, B3glct, Bach2, Adgrl2, Ang, Alpl, 2410137M14Rik, Slc35d3, Pdp1, Frat2, Shisa3, Aadat, Accsl, Sox11, Steap1, 4732490B19Rik, Pllp, Arl4a, Arhgap18, Laptm5, Klf12, Klhl13

Gene list: Cbx3 KD mouse GSE44084 sample 1374
Study: GSE44084
